Organism: Homo sapiens
Source: Enrichr library LINCS L1000 Chem Pert
Set type: genes differentially expressed after treatment with a drug or compound
Resource: https://clue.io/

Up-regulated or higher (92):
ABCB6, ABI2, ACD, ADAMTS7, ALOX5AP, ANAPC5, APOOL, ARID4B, ARSD, ATP2A3, ATP2B3, ATP6V0A1, ATP6V0E1, BCL7C, BMP3, BRD3OS, CACNA1G, CCDC86, CCND2, CD4, CDK10, CEP72, CNDP2, COPS7B, COPS8,
CRYGB, CTSL, CXCR4, DBI, DDX4, DEFB1, DSN1, GABPB1, GGCX, HUNK, HUS1, ICAM2, IDH3A, IGF1R, IGFBP1, IGHM, IL13RA1, ITGA4, KBTBD11, KDM4A, KLF9, KRT31, MAP2K2, MAP4K5, MAP7,
MARS1, MEIS3P1, MOG, MPP3, MTHFD2, MTMR7, MYCBP2, NBR1, NCAPD2, NCR3, NPEPL1, NRF1, P2RY13, P2RY2, PAK4, PARM1, PCBD1, PCLAF, PDE4DIP, PGAM1, PKLR, PNOC, PPFIBP2, PPIA, PPP1R14B,
PPP1R9A, PRDM10, PRDM16, PRPF18, PRR14, REEP4, RPA1, RPA2, RPS6KB1, RREB1, TALDO1, TANC2, TBC1D9B, TJAP1, TM9SF1, YME1L1, ZNF493

Down-regulated or lower (73):
- ABCC3 (ATP binding cassette subfamily C member 3)
- ABCF3 (ATP binding cassette subfamily F member 3)
- ABHD6 (abhydrolase domain containing 6, acylglycerol lipase)
- ADSS2 (adenylosuccinate synthase 2)
- AFF1 (ALF transcription elongation factor 1)
- AGL (amylo-alpha-1,6-glucosidase and 4-alpha-glucanotransferase)
- AK2 (adenylate kinase 2)
- ALDH6A1 (aldehyde dehydrogenase 6 family member A1)
- AP1M2 (adaptor related protein complex 1 subunit mu 2)
- APEH (acylaminoacyl-peptide hydrolase)
- ARHGAP25 (Rho GTPase activating protein 25)
- ARHGAP33 (Rho GTPase activating protein 33)
- ARPP19 (cAMP regulated phosphoprotein 19)
- ARRB2 (arrestin beta 2)
- ATP2B1 (ATPase plasma membrane Ca2+ transporting 1)
- ATP6V0E2 (ATPase H+ transporting V0 subunit e2)
- AZGP1 (alpha-2-glycoprotein 1, zinc-binding)
- BAHCC1 (BAH domain and coiled-coil containing 1)
- BAHD1 (bromo adjacent homology domain containing 1)
- BCAT1 (branched chain amino acid transaminase 1)
- BCL7A (BAF chromatin remodeling complex subunit BCL7A)
- BNC2 (basonuclin zinc finger protein 2)
- CA14 (carbonic anhydrase 14)
- CASP10 (caspase 10)
- CBL (Cbl proto-oncogene)
- CCDC81 (coiled-coil domain containing 81)
- CDC6 (cell division cycle 6)
- CHL1 (cell adhesion molecule L1 like)
- CIB2 (calcium and integrin binding family member 2)
- CLDN5 (claudin 5)
- CLDN7 (claudin 7)
- CLN5 (CLN5 lysosomal BMP synthase)
- COL8A1 (collagen type VIII alpha 1 chain)
- DDX27 (DEAD-box helicase 27)
- DHRS2 (dehydrogenase/reductase 2)
- DNAH17 (dynein axonemal heavy chain 17)
- DNAJC4 (DnaJ heat shock protein family (Hsp40) member C4)
- DPYD (dihydropyrimidine dehydrogenase)
- EPHA3 (EPH receptor A3)
- ESRRA (estrogen related receptor alpha)
- ESS2 (ess-2 spliceosome associated protein)
- FAM163A (family with sequence similarity 163 member A)
- FBXL5 (F-box and leucine rich repeat protein 5)
- FDFT1 (farnesyl-diphosphate farnesyltransferase 1)
- FMO2 (flavin containing dimethylaniline monoxygenase 2)
- FOXG1 (forkhead box G1)
- GHITM (growth hormone inducible transmembrane protein)
- GOLPH3L (golgi phosphoprotein 3 like)
- GP2 (glycoprotein 2)
- HBB (hemoglobin subunit beta)
- HEG1 (heart development protein with EGF like domains 1)
- HHEX (hematopoietically expressed homeobox)
- HLA-DRA (major histocompatibility complex, class II, DR alpha)
- HLTF (helicase like transcription factor)
- HNRNPH2 (heterogeneous nuclear ribonucleoprotein H2)
- HSD17B12 (hydroxysteroid 17-beta dehydrogenase 12)
- MAPKAPK5-AS1 (MAPKAPK5 antisense RNA 1)
- NR2C2 (nuclear receptor subfamily 2 group C member 2)
- OXA1L (OXA1L mitochondrial inner membrane insertase)
- PLSCR1 (phospholipid scramblase 1)
- PRB1 (proline rich protein BstNI subfamily 1)
- PSMC6 (proteasome 26S subunit, ATPase 6)
- PUM2 (pumilio RNA binding family member 2)
- PVRIG (PVR related immunoglobulin domain containing)
- RAB3A (RAB3A, member RAS oncogene family)
- RAC2 (Rac family small GTPase 2)
- RFC2 (replication factor C subunit 2)
- SPX (spexin hormone)
- ZNF232 (zinc finger protein 232)
- ZNF821 (zinc finger protein 821)
- ZNF83 (zinc finger protein 83)
- ZNF862 (zinc finger protein 862)
- ZNF91 (zinc finger protein 91)

Gene list: CPC016 A549 6H-trap 101-10.0
